polycystic ovary syndrome DOID-11612 human GSE34526 sample 797
Homo sapiens, Enrichr library Disease Perturbations from GEO

Study: GSE34526
Set type: genes differentially expressed in disease samples or models against controls
Resource: http://www.ncbi.nlm.nih.gov/geo/

Up-regulated or higher (382):
RNASE1, RPL36A, BASP1, LBR, FCGR1BP, TRIM22, HCAR3, CSK, RNF149, PPT1, SNX10, CTSL, TREM1, PSME2, GPX1, HLA-DRA, RAB31, TNFSF13B, SF3B1, TMEM154, NCF4, TSPO, ABHD3, RPLP0P6, PGAM1,
DDIT4, TDP2, PKD1P1, ATP6V1B2, HLA-DRB1, FABP5, ATP6V0B, NFIL3, IGF2R, ID2, KCNJ2, LITAF, HLA-B, HLA-DRB5, CHST15, CFL1, ARHGDIB, NBPF15, C1orf162, IFNGR1, ARPC1B, PYCARD, ADM, SLC25A37, HLA-A,
COX7C, RNF13, APOBEC3A, MT-ND3, NFKBIZ, IFRD1, MKNK2, THEMIS2, ANXA6, EGR2, RASSF2, F13A1, LILRA6, JUNB, EGR1, H3-3B, CD302, KCNJ15, FHL2, ALDOA, CD14, GLRX, CLEC2B, ARL6IP5, ARHGAP9,
SDCBP, TUBA1A, TMEM71, RPL13, SPP1, TUBA1B, H3P6, PABPC3, CEBPB, GABARAP, HSD3B2, RPS3, OSBPL8, NAMPT, RAC2, RASSF3, KCTD12, MRO, UCP2, PTEN, ADA2, MYL12A, HLA-G, FTH1, PTGER4,
TYROBP, PPA1, RPS14P3, LINC01000, HLA-C, LAP3, RGS18, STARD4, TALDO1, S100A9, VIM, HMGB2, FPR1, HCK, GSTA1, LYSMD2, IFI16, SQOR, FBXL5, PIK3AP1, VAMP8, ARHGAP45, GNG10, TIMP1, LTA4H,
MAFB, CXCR2, CD93, CSF2RB, LYZ, RHOG, TLR8, STAR, HMGCR, CD53, RGS2, FCGR2A, LGMN, BTG1, SNRPD2, ATP6V0C, AQP9, TMED9, CYTIP, CTSH, CRLF3, SH3BGRL3, FGR, S100A12, NBPF10,
RPL17, MIR1244-3, ACSL1, HBA1, GBP2, ARPC3, LYN, HLA-DPA1, GOLGA8H, CD163, SERPINA1, ITM2B, HSD17B11, IFNGR2, GNB1, KLF4, RPL22L1, HSP90AB1, HBG2, CCR1, RPL18, AIF1, VSIG4, SELL, PCBP1,
PFN1, SORL1, LILRB2, HMOX1, ANKRD13A, IER2, GMFG, FRAT2, SLC47A1, CTSB, MNDA, ALOX5AP, BCL2A1, IL1B, G0S2, MLKL, LGALS1, LY96, P2RY13, MS4A7, CD74, PTPRC, ATP6V0D1, HCLS1, ICAM3,
IFI30, IFITM1, GASK1B, FDX1, PIK3CD, EMP3, TIMP2, EEF2, FCGR3B, OAZ1, CMTM6, PABPC1, IQGAP1, NPC2, BTN3A2, RPL4, ADAR, RPL13AP6, GLUL, LIPA, SNX3, LILRB3, RPL28, ITGB2, SOD2,
LINC01002, CST3, FTL, IFITM3, R3HDM4, NCF2, CYSTM1, FOS, YBX1, SRGN, RPS5, SLC31A2, DUSP1, RPLP1, HSPA5, ME2, ASAH1, CST7, NBPF14, VNN2, RPSA, FCER1G, LAPTM5, MSN, MRC1,
PELI1, RPS9, MIF, HLA-E, BEX1, RPS2, SMAP2, ADIPOR1, NCOA4, RNF135, MIR22HG, PPP1R18, LCP1, CAPZB, TSC22D3, FCN1, RNASET2, SLC2A3, NRIP1, GAPDH, GPNMB, RPL18AP3, ATF4, MYADM, LOC114224,
PLAUR, DEFA3, NIBAN1, HMGB1, CAPNS1, RPL13A, S100A11, CSF3R, S100A8, MALAT1, VMP1, FGL2, MXD1, IL1R2, ITGAM, DDX5, TLR2, JAML, TAGLN2, CARD16, IFITM2, SLC7A7, CORO1A, SIDT2, MT-ND2,
PRDX1, CTSS, MGAM, TAGAP, ANXA3, DNAJC1, ATP1A1, EMB, S100A4, NEAT1, RPL8, RIPOR2, MPEG1, FCGR3A, EVI2A, SUSD6, PSAP, RPLP0, AP1S2, PLEK, C5AR1, PROK2, ADGRE5, CASP1, GBP1,
RAB5IF, HMGN2, LRRK2, SLA, ACTB, IL18RAP, SIGLEC10, C3AR1, SCO2, KLHL2, UBC, CD83, ANXA1, HLA-F, HMGCS1, MFSD1, TXNIP, C16orf54, NPTN, COTL1, PTMA, MYD88, GSTA4, ZFP36, EIF4A1,
MXI1, TUBA1C, VCAN, PLBD1, TLR1, TAF1D, MSRB1, GRN, HSPA1A, RILPL2, IER3, DENND5A, MYO1F, PTPN6, BTG2, TOMM7, GLT1D1, IL10RA, GCA, CR1, ARPC2, EVI2B, BCL6, TGFBI, SMS,
EEF1G, ALOX5, S100P, RSRP1, APBB1IP, BAZ1A, DAZAP2

Down-regulated or lower (218):
STEAP1, RPL9, RHOBTB1, S100A10, RPL7L1, SRPX, HIF1A, RPS13, ANXA2, DNAJA2, CYC1, ECH1, NDUFB9, FST, ATP5MK, ITGAV, C7, TES, AGL, TMSB4X, OXTR, IGFBP7, TPT1, CITED1, MRFAP1,
MT-CO1, GJA1, RPS20, TPI1, MMADHC, UAP1, UGP2, TMEM150C, RASD1, GATA6, NEURL1B, DERA, TCEAL4, EFEMP1, MAGED1, ZFAND5, GLRX5, MOCOS, MT1E, RPS4X, CTNNAL1, SLC25A3, TFPI2, RPL23A, ATP5F1A,
NEK7, ADAMTS1, MAN2A1, RCN1, SMIM3, KIFAP3, DUSP6, STRAP, TAB3, ERH, RPL19, MT-CO2, FHOD3, CDK2AP1, CNN3, EFNB2, ATP5PF, RPL24, KIFBP, AFG3L2, HMGN3, PLP1, OPTN, RHOU, YWHAG,
CD99, RAB6A, SERINC1, DHRS9, TOP2B, LUM, HILPDA, STOM, MDH1, CNKSR3, ECHS1, CD24, ID4, SAT1, GSTM3, RPS3A, PRKX, HBD, TMEM200A, MACIR, RPS25, GADD45A, GLYR1, CCKBR, CDH2,
BTBD3, DBI, FAU, GTF3C6, MGARP, PTX3, NTS, DYNLL1, RTRAF, PWWP3B, TFPI, PRKAR2B, MARCKSL1, MMD, HTRA1, GNG5, LDHA, PXYLP1, TXNDC5, GLDN, YWHAQ, SKP1, ZNF189, CCNG1, SGMS1,
SELENOP, C11orf96, LDHB, UXT, HSD11B1, AMD1, RPS26, GUK1, PLS3, POMP, SEPTIN10, SGK1, CXCL8, PGA4, FKBP11, ETFA, CALM2, SNRPG, HSP90AA1, RPN2, TMSB10, ARL6IP1, SPARC, RBBP7, WIPF3,
PRDX4, COL4A1, UQCRFS1, RPL30, ZNF275, PAM, BEX3, PARP4, PTGES3, NDN, RPL41, TCEAL9, GGCT, RPS29, KIAA1191, CRISPLD2, RPS18, RPL39, SERPINE2, FJX1, PPP2CB, C2CD2, VCF1, ATP6V1D, PPIP5K2,
TSPYL4, CBFB, DCAF6, COXFA4, TSC22D1, MXRA7, BNIP3, VCL, MFSD6, DEPTOR, VDAC2, THBS4, ANXA2P2, RPS7, AUTS2, KIF13B, CCDC6, DSTN, MT-ND4, RPL6, NCKAP1, HADHB, GYPC, MYL12B, IFIT1,
CITED2, MRPL33, ENTPD6, NAXD, ATP5F1B, HMGN1, LAPTM4A, NUDT19, CLDN11, PRKY, DPYSL3, PTTG1IP, IRS2, USP13, RPS27, PLIN2, PARK7, RAN
